Gene list: CPC001 HCC515 24H-sericetin-10.0
Species: Homo sapiens
Database: Enrichr library LINCS L1000 Chem Pert
Set type: genes differentially expressed after treatment with a drug or compound
Resource: https://clue.io/

Up-regulated or higher (81):
- ABCA4 (ATP binding cassette subfamily A member 4)
- ACD (ACD shelterin complex subunit and telomerase recruitment factor)
- ACVR1 (activin A receptor type 1)
- ADCY2 (adenylate cyclase 2)
- AKT1 (AKT serine/threonine kinase 1)
- AMDHD2 (amidohydrolase domain containing 2)
- AP3D1 (adaptor related protein complex 3 subunit delta 1)
- ARHGAP19 (Rho GTPase activating protein 19)
- ASGR2 (asialoglycoprotein receptor 2)
- ASRGL1 (asparaginase and isoaspartyl peptidase 1)
- BEX4 (brain expressed X-linked 4)
- BIRC2 (baculoviral IAP repeat containing 2)
- BTF3P11 (basic transcription factor 3 pseudogene 11)
- CCKBR (cholecystokinin B receptor)
- CCND2 (cyclin D2)
- CD300A (CD300a molecule)
- CD3E (CD3 epsilon subunit of T-cell receptor complex)
- CD40 (CD40 molecule)
- CDH3 (cadherin 3)
- CDKN2D (cyclin dependent kinase inhibitor 2D)
- CEP76 (centrosomal protein 76)
- CEP85 (centrosomal protein 85)
- COLGALT2 (collagen beta(1-O)galactosyltransferase 2)
- CPD (carboxypeptidase D)
- CROCC (ciliary rootlet coiled-coil, rootletin)
- CTRB2 (chymotrypsinogen B2)
- CYP2E1 (cytochrome P450 family 2 subfamily E member 1)
- DICER1 (dicer 1, ribonuclease III)
- DNMT1 (DNA methyltransferase 1)
- EIF3M (eukaryotic translation initiation factor 3 subunit M)
- ERAL1 (Era like 12S mitochondrial rRNA chaperone 1)
- FLJ42627 (uncharacterized LOC645644)
- GABBR2 (gamma-aminobutyric acid type B receptor subunit 2)
- GABRB3 (gamma-aminobutyric acid type A receptor subunit beta3)
- GADD45B (growth arrest and DNA damage inducible beta)
- GALR2 (galanin receptor 2)
- GHR (growth hormone receptor)
- GJD2 (gap junction protein delta 2)
- GMFB (glia maturation factor beta)
- GNAT1 (G protein subunit alpha transducin 1)
- GNL3L (G protein nucleolar 3 like)
- GRK6 (G protein-coupled receptor kinase 6)
- GRN (granulin precursor)
- GTF2H3 (general transcription factor IIH subunit 3)
- HNRNPA3 (heterogeneous nuclear ribonucleoprotein A3)
- HUS1 (HUS1 checkpoint clamp component)
- IFT122 (intraflagellar transport 122)
- IGHM (immunoglobulin heavy constant mu)
- INTS9 (integrator complex subunit 9)
- ITGA4 (integrin subunit alpha 4)
- JPT2 (Jupiter microtubule associated homolog 2)
- LGR4 (leucine rich repeat containing G protein-coupled receptor 4)
- NKAPD1 (NKAP domain containing 1)
- NOSIP (nitric oxide synthase interacting protein)
- NUBP2 (NUBP iron-sulfur cluster assembly factor 2, cytosolic)
- OPTN (optineurin)
- ORC1 (origin recognition complex subunit 1)
- PAX4 (paired box 4)
- PDGFRA (platelet derived growth factor receptor alpha)
- PIK3R4 (phosphoinositide-3-kinase regulatory subunit 4)
- PLCE1 (phospholipase C epsilon 1)
- PMS2P1 (PMS1 homolog 2, mismatch repair system component pseudogene 1)
- PPP1R14B (protein phosphatase 1 regulatory inhibitor subunit 14B)
- PSMD10 (proteasome 26S subunit, non-ATPase 10)
- PTN (pleiotrophin)
- PTP4A2 (protein tyrosine phosphatase 4A2)
- PTPRC (protein tyrosine phosphatase receptor type C)
- RFPL2 (ret finger protein like 2)
- SEC63 (SEC63 protein translocation regulator)
- SLC27A3 (solute carrier family 27 member 3)
- SLC30A10 (solute carrier family 30 member 10)
- STIMATE (STIM activating enhancer)
- ZNF783 (zinc finger protein 783)
- ZNF787 (zinc finger protein 787)
- ZNF79 (zinc finger protein 79)
- ZNHIT2 (zinc finger HIT-type containing 2)
- ZNHIT3 (zinc finger HIT-type containing 3)
- ZNHIT6 (zinc finger HIT-type containing 6)
- ZPBP (zona pellucida binding protein)
- ZSCAN12 (zinc finger and SCAN domain containing 12)
- ZYX (zyxin)

Down-regulated or lower (47):
- CYP17A1 (cytochrome P450 family 17 subfamily A member 1)
- AGRN (agrin)
- ANKRD36BP2 (ankyrin repeat domain 36B pseudogene 2)
- INHBE (inhibin subunit beta E)
- CLCNKB (chloride voltage-gated channel Kb)
- OPLAH (5-oxoprolinase, ATP-hydrolysing)
- APRT (adenine phosphoribosyltransferase)
- ATP6V1F (ATPase H+ transporting V1 subunit F)
- OXCT1 (3-oxoacid CoA-transferase 1)
- IFNA2 (interferon alpha 2)
- ARL2BP (ARF like GTPase 2 binding protein)
- IDH2 (isocitrate dehydrogenase (NADP(+)) 2)
- CALM1 (calmodulin 1)
- CACNA1I (calcium voltage-gated channel subunit alpha1 I)
- NFE2L2 (NFE2 like bZIP transcription factor 2)
- CD86 (CD86 molecule)
- PTPRJ (protein tyrosine phosphatase receptor type J)
- CALU (calumenin)
- NRG1 (neuregulin 1)
- C6orf62 (chromosome 6 open reading frame 62)
- CCND2 (cyclin D2)
- NXT1 (nuclear transport factor 2 like export factor 1)
- KDELR2 (KDEL endoplasmic reticulum protein retention receptor 2)
- BCAT1 (branched chain amino acid transaminase 1)
- CRB1 (crumbs cell polarity complex component 1)
- GPC1 (glypican 1)
- PRDX6 (peroxiredoxin 6)
- NR0B1 (nuclear receptor subfamily 0 group B member 1)
- CLN3 (CLN3 lysosomal/endosomal transmembrane protein, battenin)
- AKR1C1 (aldo-keto reductase family 1 member C1)
- CCNF (cyclin F)
- CD84 (CD84 molecule)
- FOXD2 (forkhead box D2)
- AAK1 (AP2 associated kinase 1)
- CHML (CHM like Rab escort protein)
- SKIC2 (SKI2 subunit of superkiller complex)
- PHGDH (phosphoglycerate dehydrogenase)
- GFI1B (growth factor independent 1B transcriptional repressor)
- GOLGB1 (golgin B1)
- ADAM28 (ADAM metallopeptidase domain 28)
- NRCAM (neuronal cell adhesion molecule)
- TAOK2 (TAO kinase 2)
- ADAMTS7 (ADAM metallopeptidase with thrombospondin type 1 motif 7)
- ZNF287 (zinc finger protein 287)
- GNAS (GNAS complex locus)
- HSPG2 (heparan sulfate proteoglycan 2)
- COX7B (cytochrome c oxidase subunit 7B)
